pancuronium bromide-4393
Homo sapiens, Harmonizome dataset CMAP Signatures of Differentially Expressed Genes for Small Molecules

Set type: small molecule perturbation
Association: gene-small molecule associations by differential expression of gene following small molecule perturbation
Measurement: gene expression by microarray

Increased expression (97):
- ADAMTS7 (ADAM metallopeptidase with thrombospondin type 1 motif 7)
- ARHGAP4 (Rho GTPase activating protein 4)
- ASCL1 (achaete-scute family bHLH transcription factor 1)
- ASIC1 (acid sensing ion channel subunit 1)
- ATP10B (ATPase phospholipid transporting 10B (putative))
- ATP2B4 (ATPase plasma membrane Ca2+ transporting 4)
- B9D1 (B9 domain containing 1)
- BAIAP3 (BAI1 associated protein 3)
- BHMT2 (betaine--homocysteine S-methyltransferase 2)
- C1QB (complement C1q B chain)
- C4BPA (complement component 4 binding protein alpha)
- CD1A (CD1a molecule)
- CD248 (CD248 molecule)
- CDO1 (cysteine dioxygenase type 1)
- CEBPD (CCAAT enhancer binding protein delta)
- CLCN1 (chloride voltage-gated channel 1)
- CLEC4E (C-type lectin domain family 4 member E)
- CPEB1 (cytoplasmic polyadenylation element binding protein 1)
- CRAT (carnitine O-acetyltransferase)
- CSHL1 (chorionic somatomammotropin hormone like 1)
- CST4 (cystatin S)
- CTNNA1 (catenin alpha 1)
- CTSZ (cathepsin Z)
- DNALI1 (dynein axonemal light intermediate chain 1)
- ECE1 (endothelin converting enzyme 1)
- EDA (ectodysplasin A)
- EFR3B (EFR3 homolog B)
- EGR3 (early growth response 3)
- EMP3 (epithelial membrane protein 3 (MAM blood group))
- EMX1 (empty spiracles homeobox 1)
- ERO1B (endoplasmic reticulum oxidoreductase 1 beta)
- FAM106A (family with sequence similarity 106 member A)
- FAP (fibroblast activation protein alpha)
- FGF23 (fibroblast growth factor 23)
- FOXP3 (forkhead box P3)
- GPR15 (G protein-coupled receptor 15)
- GPR37L1 (G protein-coupled receptor 37 like 1)
- GRIK5 (glutamate ionotropic receptor kainate type subunit 5)
- GRM1 (glutamate metabotropic receptor 1)
- GRM7 (glutamate metabotropic receptor 7)
- GSN-AS1 (GSN antisense RNA 1)
- HBP1 (HMG-box transcription factor 1)
- HECW1 (HECT, C2 and WW domain containing E3 ubiquitin protein ligase 1)
- HEXIM1 (HEXIM P-TEFb complex subunit 1)
- HFE (homeostatic iron regulator)
- HOXA1 (homeobox A1)
- HPCAL4 (hippocalcin like 4)
- HSPA6 (heat shock protein family A (Hsp70) member 6)
- ICAM5 (intercellular adhesion molecule 5)
- IFNA16 (interferon alpha 16)
- IL2RB (interleukin 2 receptor subunit beta)
- IRF8 (interferon regulatory factor 8)
- ITGAM (integrin subunit alpha M)
- ITPR1 (inositol 1,4,5-trisphosphate receptor type 1)
- KCNK10 (potassium two pore domain channel subfamily K member 10)
- KCNMA1 (potassium calcium-activated channel subfamily M alpha 1)
- KLF13 (KLF transcription factor 13)
- KLHL35 (kelch like family member 35)
- KRT85 (keratin 85)
- LOC100286895 (cell division cycle 27 homolog pseudogene)
- MAL (mal, T cell differentiation protein (MAL blood group))
- MALL (mal, T cell differentiation protein like)
- MUC4 (mucin 4, cell surface associated)
- MUC8 (mucin 8)
- NF1 (neurofibromin 1)
- NOS1AP (nitric oxide synthase 1 adaptor protein)
- PCDH12 (protocadherin 12)
- PLAC4 (placenta associated 4)
- PLAT (plasminogen activator, tissue type)
- PLK3 (polo like kinase 3)
- POFUT2 (protein O-fucosyltransferase 2)
- PTPRB (protein tyrosine phosphatase receptor type B)
- RASL11B (RAS like family 11 member B)
- RETN (resistin)
- RMND5A (required for meiotic nuclear division 5 homolog A)
- RNASE2 (ribonuclease A family member 2)
- RPS4Y1 (ribosomal protein S4 Y-linked 1)
- SAMD9 (sterile alpha motif domain containing 9)
- SEMA4G (semaphorin 4G)
- SLC13A2 (solute carrier family 13 member 2)
- SLC16A3 (solute carrier family 16 member 3)
- SLC2A1 (solute carrier family 2 member 1)
- SLC2A5 (solute carrier family 2 member 5)
- SNAP25 (synaptosome associated protein 25)
- SOAT2 (sterol O-acyltransferase 2)
- SRGAP3 (SLIT-ROBO Rho GTPase activating protein 3)
- TGM2 (transglutaminase 2)
- TMPRSS4 (transmembrane serine protease 4)
- TNFRSF25 (TNF receptor superfamily member 25)
- TPP1 (tripeptidyl peptidase 1)
- TSC22D2 (TSC22 domain family member 2)
- TTC39A (tetratricopeptide repeat domain 39A)
- WAS (WASP actin nucleation promoting factor)
- WNT16 (Wnt family member 16)
- WNT6 (Wnt family member 6)
- ZNF236 (zinc finger protein 236)
- ZNF423 (zinc finger protein 423)

Decreased expression (100):
TRPC4AP, MAP3K1, DTX4, IFIT1, KPNA5, ZNF16, CSF1R, ZW10, SAA4, A1CF, LHX6, IFITM1, HMOX1, TSC22D4, ARID3B, SRPX, MX2, TPSG1, MAB21L4, SRD5A3, SYNE2, PRR14L, ZNF675, PP14571, RNF43,
RPL10L, RNF125, PLEKHA2, VIPR1, HOXC13, F3, NFKBIL1, NUDT18, CHKB, WDR33, ARC, SP1, INO80D, TMEM209, THOP1, ALOX15, CCDC9, VEGFC, ADPRM, STK16, ISG15, IFI6, HLA-DMA, GTF2A1, RIGI,
MAP3K20, C1orf105, H1-3, LOC157562, HERC5, RNF126P1, DPY19L1P1, IL4R, RUFY2, MUC3A, ARHGDIB, LTBP2, NKX3-2, CEP97, SYT17, PTK6, TIMM50, CBX8, LZTS3, HHAT, OR1D2, LMO2, IQSEC2, HIRA, CCDC25,
LIN7A, KRT24, CASD1, CUZD1, FBXL8, SLC12A6, PRR4, EFHD2, PROS1, IRF9, ZNF532, GPR143, TMEM183A, IL12RB1, FAM131A, GPR27, METTL16, LMNB1, VASH2, BAX, NPFFR1, CLUHP3, FA2H, ODAD2, FKBP5
